Organism: Mus musculus (genes given as human orthologs)
Source: ChEA3 benchmark signatures
Content: genes that go up after a single transcription factor is knocked out, knocked down or overexpressed (GEO study)

Genes (237):
ROCK1, RAP1B, GPR52, TSPAN31, RPS6KA3, STAG2, MALAT1, CCNG1, SNORD104, TAP1, SLC14A1, ZCCHC7, SETX, SH3BGRL, SRSF5, YME1L1, CD84, DENND1C, DDX5, SLC50A1, NT5DC1, SNORD68, RBM3, EIF2A, SNORD73B,
LPXN, PHYH, KMT2A, PGM2L1, RPL28, GBP7, EPS15, N4BP2L2, SMCHD1, FCHSD2, ASXL2, HNRNPF, CBFB, SNORD15B, CD164, HNRNPR, NSD3, RPS29, CCT2, MDM4, MYL12B, PSME1, HDAC2, ZHX2, STAT1,
ZUP1, ATRX, INPP4B, HNRNPH1, CHD8, CYLD, LAT, TTC39B, FTH1, TNRC6A, PPIA, EEF2, SNORA52, PNISR, NLRC5, SNORD33, DDX6, AKAP8, CBX3, SKAP1, ARHGAP45, ATP11B, SRGN, SLC4A1, RPL3,
CXCR3, RPL35A, SNORD82, RPS27A, SNORA23, RPL18A, KDM3B, RPL21, GLS, NXF1, IMPACT, NRP1, EXOSC8, RPL6, PTMA, MCMBP, FUBP1, RNY1, ARF4, PIK3C2A, FAM169BP, RPL23, SCARNA17, LUC7L3, CXCR4,
PNN, MATR3, PBRM1, SIDT1, GATAD2B, IGKC, UTRN, KDM7A, SENP6, SON, RPL4, ZFR, GVINP1, ZFC3H1, THOC2, AGFG1, FYB1, TAF1, RNY3, GBP3, PELI1, SNORD8, SYNCRIP, ZMYND11, RPL13A,
HNRNPA1, C12orf57, RPS6, SERBP1, KLHL6, RGS1, RPS3, RPL27A, RPS18, ATP2B1, RPL19, NEMF, CERT1, RPL37, CLTA, IGKJ1, TMX3, IL7R, RAB11FIP2, GIMAP8, SNORA61, GRAP2, MACF1, SNORD14E, TUT4,
RPS15, PTPRC, SRSF4, DNAH8, MTDH, SFI1, UBE2L6, CD96, PPP2R5A, DGKA, DPP4, CTLA4, RACK1, SNORD14D, RPL9, RNA28S5, SNORD32A, ZC3H11A, RNF138, PMEPA1, CD37, RPLP1, PPP6R3, STAG1, RBM39,
MSL2, RPL17, MAP4K2, XIST, RPL36A, MYCBP2, GAS5, IZUMO1R, SSB, SMC6, RPL5, ATM, FXYD5, MICOS10, GPCPD1, SNORD61, TASOR, GBP5, TASOR2, MICU2, LTB, SRPRA, DDX60, PPP3CB, RBM25,
EIF4A2, TBC1D8, ZSCAN26, RPL15, SYNGR1, TPT1, RPS14, RPS23, RPL39, RPL38, RPL12, RNF213, RPL10A, MAP3K5, THY1, PYHIN1, RPL10, SNORD47, DGKD, CLK1, PCBP2, SNORD22, PTP4A2, HNRNPH3, XPO6,
IL18R1, PHF20L1, DHX15, LUC7L2, TNFSF8, GBP4, RPS8, SNORD49B, RPS5, ITGA4, SRRM2, CD79A

Experiment: GATA1 KO MOUSE GSE40273 CREEDSID GENE 1062 UP
